Set: Brivudine_NCI-H1573
Species: Homo sapiens
Database: Harmonizome dataset Tahoe Therapeutics Tahoe 100M Perturbation Atlas
Description: Brivudine perturbation in NCI-H1573 cell line (Tahoe Therapeutics)
Set type: drug perturbation
Association: gene-drug perturbation associations by differential expression of gene following drug perturbation
Measurement: gene expression by RNA-seq

Increased expression (100):
HSP90B1, EGFR, HSPA5, CANX, PTMA, KCNMA1, INTS6, LMO7, ASPH, ENO1, FAM13A, HIVEP2, PITPNC1, DSCAM, TBC1D22A, UBC, NFKBIA, HDLBP, HSPA8, TOP1, PPP1R15A, SOD2, HSP90AB1, PDIA6, HNRNPU,
AHNAK, CSNK1A1, OGA, H1-0, MACF1, SEC31A, HYOU1, RPS3, PPP6R3, SPAG9, FHIP1A, SEMA4B, HOMER1, ARRDC3, KANSL1, PAPOLA, GOLGB1, APLP2, SLC9D1, MYH9, ARIH1, MYOF, ENSA, SMAD3, TTC3,
CALR, PYGL, SLTM, ANO6, ATP1B1, CAPZA2, ABTB2, DYNC1H1, P4HA1, ZC3H11A, HELZ, DSPP, VOPP1, UVRAG, USP9X, DNAJC3, CTNNA1, HBP1, HOOK2, EEF1A1, MORF4L2, RPL4, TPT1, RAB1A, CAMTA1,
DTNA, AFF1, PTPRJ, KDM3A, DYRK1A, RBM39, SP100, P4HB, HNRNPA2B1, MAP3K13, CEMIP, HERC4, POFUT4, NAP1L1, ANKRD10, NPTN, EGLN3, SEC24A, ABLIM1, AGO2, BACE2, HUWE1, MXI1, FZR1, ATXN1

Decreased expression (100):
- ERO1A (endoplasmic reticulum oxidoreductase 1 alpha)
- TXNRD1 (thioredoxin reductase 1)
- TMSB10 (thymosin beta 10)
- GPRC5A (G protein-coupled receptor class C group 5 member A)
- MT2A (metallothionein 2A)
- GAPDH (glyceraldehyde-3-phosphate dehydrogenase)
- OSMR (oncostatin M receptor)
- CYP24A1 (cytochrome P450 family 24 subfamily A member 1)
- LRP1B (LDL receptor related protein 1B)
- PHLDA1 (pleckstrin homology like domain family A member 1)
- CAV1 (caveolin 1)
- FTH1 (ferritin heavy chain 1)
- AKR1C1 (aldo-keto reductase family 1 member C1)
- PHLDB2 (pleckstrin homology like domain family B member 2)
- CST3 (cystatin C)
- LAMA4 (laminin subunit alpha 4)
- FTL (ferritin light chain)
- LANCL2 (LanC like glutathione S-transferase 2)
- EGR1 (early growth response 1)
- NDRG1 (N-myc downstream regulated 1)
- CEACAM5 (CEA cell adhesion molecule 5)
- SLC38A1 (solute carrier family 38 member 1)
- AREG (amphiregulin)
- LAMC2 (laminin subunit gamma 2)
- THSD4 (thrombospondin type 1 domain containing 4)
- CEACAM6 (CEA cell adhesion molecule 6)
- RAB27B (RAB27B, member RAS oncogene family)
- ACTG1 (actin gamma 1)
- CAV2 (caveolin 2)
- SLC7A11 (solute carrier family 7 member 11)
- SCEL (sciellin)
- CCNL1 (cyclin L1)
- IFI6 (interferon alpha inducible protein 6)
- RPL35A (ribosomal protein L35a)
- SRGAP1 (SLIT-ROBO Rho GTPase activating protein 1)
- S100A11 (S100 calcium binding protein A11)
- KRT7 (keratin 7)
- IGFBP3 (insulin like growth factor binding protein 3)
- ZBTB20 (zinc finger and BTB domain containing 20)
- PTPRM (protein tyrosine phosphatase receptor type M)
- RTN4 (reticulon 4)
- MGST1 (microsomal glutathione S-transferase 1)
- ACSL3 (acyl-CoA synthetase long chain family member 3)
- MYL12A (myosin light chain 12A)
- TJP1 (tight junction protein 1)
- LOC112694756 (uncharaterized LOC112694756)
- S100A9 (S100 calcium binding protein A9)
- EFNA5 (ephrin A5)
- BLZF1 (basic leucine zipper nuclear factor 1)
- PRDX1 (peroxiredoxin 1)
- POTEF (POTE ankyrin domain family member F)
- PATJ (PATJ crumbs cell polarity complex component)
- PTPN12 (protein tyrosine phosphatase non-receptor type 12)
- PDLIM5 (PDZ and LIM domain 5)
- SYAP1 (synapse associated protein 1)
- VCL (vinculin)
- NPC1 (NPC intracellular cholesterol transporter 1)
- MT1X (metallothionein 1X)
- CCND1 (cyclin D1)
- PFN1 (profilin 1)
- GCLC (glutamate-cysteine ligase catalytic subunit)
- HMGA1 (high mobility group AT-hook 1)
- PTGS2 (prostaglandin-endoperoxide synthase 2)
- KRT18 (keratin 18)
- TSC22D2 (TSC22 domain family member 2)
- ID1 (inhibitor of DNA binding 1)
- MYO1D (myosin ID)
- TMOD3 (tropomodulin 3)
- RNF149 (ring finger protein 149)
- B2M (beta-2-microglobulin)
- RPL11 (ribosomal protein L11)
- RPS21 (ribosomal protein S21)
- KRT19 (keratin 19)
- CHML (CHM like Rab escort protein)
- CALM1 (calmodulin 1)
- NABP1 (nucleic acid binding protein 1)
- MKI67 (marker of proliferation Ki-67)
- TPM4 (tropomyosin 4)
- CAPZA1 (capping actin protein of muscle Z-line subunit alpha 1)
- IFI27 (interferon alpha inducible protein 27)
- LPP (LIM domain containing preferred translocation partner in lipoma)
- CCL20 (C-C motif chemokine ligand 20)
- ZMYND8 (zinc finger MYND-type containing 8)
- XDH (xanthine dehydrogenase)
- GCLM (glutamate-cysteine ligase modifier subunit)
- ARPC2 (actin related protein 2/3 complex subunit 2)
- MAGEA4 (MAGE family member A4)
- STC1 (stanniocalcin 1)
- KPNB1 (karyopherin subunit beta 1)
- KIFC3 (kinesin family member C3)
- GSTP1 (glutathione S-transferase pi 1)
- ADGRF1 (adhesion G protein-coupled receptor F1)
- PKM (pyruvate kinase M1/2)
- SPTSSA (serine palmitoyltransferase small subunit A)
- FOSL1 (FOS like 1, AP-1 transcription factor subunit)
- SCD (stearoyl-CoA desaturase)
- NTN4 (netrin 4)
- SLC16A3 (solute carrier family 16 member 3)
- RPS19 (ribosomal protein S19)
- KRT8 (keratin 8)
